Vandetanib_NCI-H2347
Homo sapiens, Harmonizome dataset Tahoe Therapeutics Tahoe 100M Perturbation Atlas

Vandetanib perturbation in NCI-H2347 cell line (Tahoe Therapeutics)

Set type: drug perturbation
Association: gene-drug perturbation associations by differential expression of gene following drug perturbation
Measurement: gene expression by RNA-seq

Increased expression (100):
- HSP90B1 (heat shock protein 90 beta family member 1)
- PABPC1 (poly(A) binding protein cytoplasmic 1)
- NPM1 (nucleophosmin 1)
- HSPA5 (heat shock protein family A (Hsp70) member 5)
- HSP90AB1 (heat shock protein 90 alpha family class B member 1)
- ERO1A (endoplasmic reticulum oxidoreductase 1 alpha)
- FN1 (fibronectin 1)
- CANX (calnexin)
- NAMPT (nicotinamide phosphoribosyltransferase)
- GAPDH (glyceraldehyde-3-phosphate dehydrogenase)
- TSC22D2 (TSC22 domain family member 2)
- NDRG1 (N-myc downstream regulated 1)
- PGK1 (phosphoglycerate kinase 1)
- FNDC3B (fibronectin type III domain containing 3B)
- GOLGA4 (golgin A4)
- HSP90AA1 (heat shock protein 90 alpha family class A member 1)
- YWHAZ (tyrosine 3-monooxygenase/tryptophan 5-monooxygenase activation protein zeta)
- ASPH (aspartate beta-hydroxylase)
- FTL (ferritin light chain)
- CTNNB1 (catenin beta 1)
- RBPJ (recombination signal binding protein for immunoglobulin kappa J region)
- ADAM9 (ADAM metallopeptidase domain 9)
- CALR (calreticulin)
- APLP2 (amyloid beta precursor like protein 2)
- ZNF292 (zinc finger protein 292)
- RAD21 (RAD21 cohesin complex component)
- DHX15 (DEAH-box helicase 15)
- TBL1XR1 (TBL1X/Y related 1)
- UBA6 (ubiquitin like modifier activating enzyme 6)
- ARRDC3 (arrestin domain containing 3)
- PPP2R2A (protein phosphatase 2 regulatory subunit Balpha)
- UBC (ubiquitin C)
- ELL2 (elongation factor for RNA polymerase II 2)
- ATP1B1 (ATPase Na+/K+ transporting subunit beta 1)
- FAM13A (family with sequence similarity 13 member A)
- PCBP2 (poly(rC) binding protein 2)
- GPBP1 (GC-rich promoter binding protein 1)
- RNF145 (ring finger protein 145)
- SLMAP (sarcolemma associated protein)
- GPRC5A (G protein-coupled receptor class C group 5 member A)
- HIF1A (hypoxia inducible factor 1 subunit alpha)
- MYO6 (myosin VI)
- CCNL1 (cyclin L1)
- RBM39 (RNA binding motif protein 39)
- FXR1 (FMR1 autosomal homolog 1)
- HNRNPA1 (heterogeneous nuclear ribonucleoprotein A1)
- SPAG9 (sperm associated antigen 9)
- TFG (trafficking from ER to golgi regulator)
- NUCKS1 (nuclear casein kinase and cyclin dependent kinase substrate 1)
- HMGB2 (high mobility group box 2)
- FAM3C (FAM3 metabolism regulating signaling molecule C)
- S100A6 (S100 calcium binding protein A6)
- MSN (moesin)
- MAP4K5 (mitogen-activated protein kinase kinase kinase kinase 5)
- KTN1 (kinectin 1)
- PTK2 (protein tyrosine kinase 2)
- ELF3 (E74 like ETS transcription factor 3)
- UPP1 (uridine phosphorylase 1)
- B4GALT5 (beta-1,4-galactosyltransferase 5)
- LDHA (lactate dehydrogenase A)
- NPEPPS (aminopeptidase puromycin sensitive)
- RTN4 (reticulon 4)
- KMT2E (lysine methyltransferase 2E (inactive))
- PTPN12 (protein tyrosine phosphatase non-receptor type 12)
- HNRNPH1 (heterogeneous nuclear ribonucleoprotein H1)
- EEF1A1 (eukaryotic translation elongation factor 1 alpha 1)
- DYRK1A (dual specificity tyrosine phosphorylation regulated kinase 1A)
- TOP2A (DNA topoisomerase II alpha)
- RPLP0 (ribosomal protein lateral stalk subunit P0)
- HNRNPA2B1 (heterogeneous nuclear ribonucleoprotein A2/B1)
- POTEF (POTE ankyrin domain family member F)
- NCKAP1 (NCK associated protein 1)
- ANXA1 (annexin A1)
- MATR3 (matrin 3)
- CCNI (cyclin I)
- RYBP (RING1 and YY1 binding protein)
- PUM1 (pumilio RNA binding family member 1)
- TNPO1 (transportin 1)
- SREK1 (splicing regulatory glutamic acid and lysine rich protein 1)
- G3BP2 (G3BP stress granule assembly factor 2)
- MARCHF6 (membrane associated ring-CH-type finger 6)
- ANXA5 (annexin A5)
- EIF4G2 (eukaryotic translation initiation factor 4 gamma 2)
- OGA (O-GlcNAcase)
- PEG10 (paternally expressed 10)
- MAL2 (mal, T cell differentiation protein 2)
- TMSB4X (thymosin beta 4 X-linked)
- HSPA9 (heat shock protein family A (Hsp70) member 9)
- UGCG (UDP-glucose ceramide glucosyltransferase)
- PTMA (prothymosin alpha)
- DSCAM (DS cell adhesion molecule)
- ZNF148 (zinc finger protein 148)
- ATP13A3 (ATPase 13A3)
- MAP4K4 (mitogen-activated protein kinase kinase kinase kinase 4)
- SET (SET nuclear proto-oncogene)
- CALM2 (calmodulin 2)
- LRRFIP2 (LRR binding FLII interacting protein 2)
- CALU (calumenin)
- PAPOLA (poly(A) polymerase alpha)
- RPS23 (ribosomal protein S23)

Decreased expression (100):
- TMSB10 (thymosin beta 10)
- SAMD4A (sterile alpha motif domain containing 4A)
- EFNA5 (ephrin A5)
- LPP (LIM domain containing preferred translocation partner in lipoma)
- LIMCH1 (LIM and calponin homology domains 1)
- ZSWIM6 (zinc finger SWIM-type containing 6)
- EXT1 (exostosin glycosyltransferase 1)
- IGFBP3 (insulin like growth factor binding protein 3)
- ITGA2 (integrin subunit alpha 2)
- LMO7 (LIM domain 7)
- PARP14 (poly(ADP-ribose) polymerase family member 14)
- NAV2 (neuron navigator 2)
- KCNQ5 (potassium voltage-gated channel subfamily Q member 5)
- IFI16 (interferon gamma inducible protein 16)
- MAML2 (mastermind like transcriptional coactivator 2)
- FBXO32 (F-box protein 32)
- ATXN1 (ataxin 1)
- ZBTB20 (zinc finger and BTB domain containing 20)
- ARHGAP20 (Rho GTPase activating protein 20)
- RPL35A (ribosomal protein L35a)
- GOLGB1 (golgin B1)
- RPLP1 (ribosomal protein lateral stalk subunit P1)
- IFI6 (interferon alpha inducible protein 6)
- RNF213 (ring finger protein 213)
- INPP4B (inositol polyphosphate-4-phosphatase type II B)
- ISG15 (ISG15 ubiquitin like modifier)
- MX2 (MX dynamin like GTPase 2)
- SPATS2L (spermatogenesis associated serine rich 2 like)
- DDX60L (DExD/H-box 60 like)
- AHNAK2 (AHNAK nucleoprotein 2)
- RIGI (RNA sensor RIG-I)
- ETV6 (ETS variant transcription factor 6)
- SACK1A (scaffolding CK1 anchoring protein A)
- RRBP1 (ribosome binding protein 1)
- CUX1 (cut like homeobox 1)
- S100A9 (S100 calcium binding protein A9)
- H1-0 (H1.0 linker histone)
- ATP11A (ATPase phospholipid transporting 11A)
- TTC3 (tetratricopeptide repeat domain 3)
- BLZF1 (basic leucine zipper nuclear factor 1)
- RPL36 (ribosomal protein L36)
- CCSER1 (coiled-coil serine rich protein 1)
- FBXL2 (F-box and leucine rich repeat protein 2)
- ZC3HAV1 (zinc finger CCCH-type containing, antiviral 1)
- RAD51B (RAD51 paralog B)
- TIMP2 (TIMP metallopeptidase inhibitor 2)
- PDLIM5 (PDZ and LIM domain 5)
- PTPRF (protein tyrosine phosphatase receptor type F)
- IFI27 (interferon alpha inducible protein 27)
- SP100 (SP100 nuclear body protein)
- ACTG1 (actin gamma 1)
- TEAD1 (TEA domain transcription factor 1)
- AP3B1 (adaptor related protein complex 3 subunit beta 1)
- EGFR (epidermal growth factor receptor)
- HLA-B (major histocompatibility complex, class I, B)
- RAI14 (retinoic acid induced 14)
- EGR1 (early growth response 1)
- MX1 (MX dynamin like GTPase 1)
- SVIL (supervillin)
- FNIP1 (folliculin interacting protein 1)
- LMNA (lamin A/C)
- PLSCR1 (phospholipid scramblase 1)
- RPS19 (ribosomal protein S19)
- PPP2R3A (protein phosphatase 2 regulatory subunit B''alpha)
- NABP1 (nucleic acid binding protein 1)
- STAT1 (signal transducer and activator of transcription 1)
- ZNF217 (zinc finger protein 217)
- EHBP1 (EH domain binding protein 1)
- PTPRK (protein tyrosine phosphatase receptor type K)
- RBM47 (RNA binding motif protein 47)
- TNFRSF21 (TNF receptor superfamily member 21)
- IFIT3 (interferon induced protein with tetratricopeptide repeats 3)
- HMGB1 (high mobility group box 1)
- VCL (vinculin)
- RBMS3 (RNA binding motif single stranded interacting protein 3)
- RASAL2 (RAS protein activator like 2)
- SOX4 (SRY-box transcription factor 4)
- FRMD5 (FERM domain containing 5)
- MICAL3 (microtubule associated monooxygenase, calponin and LIM domain containing 3)
- MBOAT2 (membrane bound glycerophospholipid O-acyltransferase 2)
- LOXL2 (lysyl oxidase like 2)
- PATJ (PATJ crumbs cell polarity complex component)
- MRPS6 (mitochondrial ribosomal protein S6)
- GOLGA3 (golgin A3)
- HOOK3 (hook microtubule tethering protein 3)
- IFITM3 (interferon induced transmembrane protein 3)
- NTN4 (netrin 4)
- RPS17 (ribosomal protein S17)
- SMAD3 (SMAD family member 3)
- ZNFX1 (zinc finger NFX1-type containing 1)
- GREB1L (GREB1 like retinoic acid receptor coactivator)
- PLEC (plectin)
- TANC2 (tetratricopeptide repeat, ankyrin repeat and coiled-coil containing 2)
- MACC1 (MET transcriptional regulator MACC1)
- F3 (coagulation factor III, tissue factor)
- IFITM1 (interferon induced transmembrane protein 1)
- ARHGEF3 (Rho guanine nucleotide exchange factor 3)
- ANKIB1 (ankyrin repeat and IBR domain containing 1)
- MYO1E (myosin IE)
- TNFRSF10B (TNF receptor superfamily member 10b)
